Nimesulide_COLO 205
Homo sapiens, Harmonizome dataset Tahoe Therapeutics Tahoe 100M Perturbation Atlas

Nimesulide perturbation in COLO 205 cell line (Tahoe Therapeutics)

Set type: drug perturbation
Association: gene-drug perturbation associations by differential expression of gene following drug perturbation
Measurement: gene expression by RNA-seq

Increased expression (100):
- ZMYND8 (zinc finger MYND-type containing 8)
- FTH1 (ferritin heavy chain 1)
- STAT1 (signal transducer and activator of transcription 1)
- FNIP1 (folliculin interacting protein 1)
- GOLGB1 (golgin B1)
- GMDS (GDP-mannose 4,6-dehydratase)
- XAF1 (XIAP associated factor 1)
- TXNIP (thioredoxin interacting protein)
- STS (steroid sulfatase)
- ESYT2 (extended synaptotagmin 2)
- NPSR1 (neuropeptide S receptor 1)
- NEDD9 (neural precursor cell expressed, developmentally down-regulated 9)
- FNDC3B (fibronectin type III domain containing 3B)
- ERRFI1 (ERBB receptor feedback inhibitor 1)
- P4HA1 (prolyl 4-hydroxylase subunit alpha 1)
- EFHD2 (EF-hand domain family member D2)
- FNDC3A (fibronectin type III domain containing 3A)
- N4BP2L2 (NEDD4 binding protein 2 like 2)
- MBNL2 (muscleblind like splicing regulator 2)
- MCU (mitochondrial calcium uniporter)
- HCN1 (hyperpolarization activated cyclic nucleotide gated potassium channel 1)
- TSHZ2 (teashirt zinc finger homeobox 2)
- ZMYM2 (zinc finger MYM-type containing 2)
- ERO1A (endoplasmic reticulum oxidoreductase 1 alpha)
- CCDC146 (coiled-coil domain containing 146)
- ATP1B1 (ATPase Na+/K+ transporting subunit beta 1)
- DDX60 (DExD/H-box helicase 60)
- APOL6 (apolipoprotein L6)
- LPP (LIM domain containing preferred translocation partner in lipoma)
- GBE1 (1,4-alpha-glucan branching enzyme 1)
- NDRG1 (N-myc downstream regulated 1)
- EPS8 (EGFR pathway substrate 8, signaling adaptor)
- MON2 (MON2 regulator of endosome-to-Golgi trafficking)
- PATJ (PATJ crumbs cell polarity complex component)
- CSTPP1 (centriolar satellite-associated tubulin polyglutamylase complex regulator 1)
- USP8 (ubiquitin specific peptidase 8)
- EXT1 (exostosin glycosyltransferase 1)
- PHF3 (PHD finger protein 3)
- EPSTI1 (epithelial stromal interaction 1)
- KIF16B (kinesin family member 16B)
- GRK3 (G protein-coupled receptor kinase 3)
- APOL1 (apolipoprotein L1)
- CTNNB1 (catenin beta 1)
- EGLN3 (egl-9 family hypoxia inducible factor 3)
- PLSCR2 (phospholipid scramblase 2)
- RNF149 (ring finger protein 149)
- ELF2 (E74 like ETS transcription factor 2)
- ARHGAP32 (Rho GTPase activating protein 32)
- LCORL (ligand dependent nuclear receptor corepressor like)
- MICU2 (mitochondrial calcium uptake 2)
- SEC24D (SEC24 homolog D, COPII component)
- NT5C3A (5'-nucleotidase, cytosolic IIIA)
- TMPRSS4 (transmembrane serine protease 4)
- SEC24A (SEC24 homolog A, COPII component)
- NAALADL2 (N-acetylated alpha-linked acidic dipeptidase like 2)
- TNRC6B (trinucleotide repeat containing adaptor 6B)
- RBM39 (RNA binding motif protein 39)
- SFXN1 (sideroflexin 1)
- BMPR2 (bone morphogenetic protein receptor type 2)
- ETS2 (ETS proto-oncogene 2, transcription factor)
- ABHD2 (abhydrolase domain containing 2, acylglycerol lipase)
- HMGCS1 (3-hydroxy-3-methylglutaryl-CoA synthase 1)
- SCAPER (S-phase cyclin A associated protein in the ER)
- GCC2 (GRIP and coiled-coil domain containing 2)
- TFRC (transferrin receptor)
- AGR2 (anterior gradient 2, protein disulphide isomerase family member)
- STXBP1 (syntaxin binding protein 1)
- PRKD3 (protein kinase D3)
- WARS1 (tryptophanyl-tRNA synthetase 1)
- UFM1 (ubiquitin fold modifier 1)
- CTSS (cathepsin S)
- PTGR1 (prostaglandin reductase 1)
- ARHGEF38 (Rho guanine nucleotide exchange factor 38)
- PLOD2 (procollagen-lysine,2-oxoglutarate 5-dioxygenase 2)
- MXI1 (MAX interactor 1, dimerization protein)
- TRA2B (transformer 2 beta homolog)
- RAD51B (RAD51 paralog B)
- RAPGEF1 (Rap guanine nucleotide exchange factor 1)
- MBOAT2 (membrane bound glycerophospholipid O-acyltransferase 2)
- IRF1 (interferon regulatory factor 1)
- SH3GLB1 (SH3 domain containing GRB2 like, endophilin B1)
- NIPSNAP2 (nipsnap homolog 2)
- TMEM263 (transmembrane protein 263)
- FHIP1A (FHF complex subunit HOOK interacting protein 1A)
- DPM1 (dolichyl-phosphate mannosyltransferase subunit 1, catalytic)
- CCNL1 (cyclin L1)
- MCTP1 (multiple C2 and transmembrane domain containing 1)
- TOR1AIP1 (torsin 1A interacting protein 1)
- PPIA (peptidylprolyl isomerase A)
- IL6ST (interleukin 6 cytokine family signal transducer)
- DERA (deoxyribose-phosphate aldolase)
- CYP3A5 (cytochrome P450 family 3 subfamily A member 5)
- TRIM2 (tripartite motif containing 2)
- CASK (calcium/calmodulin dependent serine protein kinase)
- EIF2S3 (eukaryotic translation initiation factor 2 subunit gamma)
- PPARG (peroxisome proliferator activated receptor gamma)
- USP53 (ubiquitin specific peptidase 53)
- PARP9 (poly(ADP-ribose) polymerase family member 9)
- ZFP64 (ZFP64 zinc finger protein)
- RB1CC1 (RB1 inducible coiled-coil 1)

Decreased expression (100):
- UBC (ubiquitin C)
- HSP90B1 (heat shock protein 90 beta family member 1)
- HSPA5 (heat shock protein family A (Hsp70) member 5)
- PKM (pyruvate kinase M1/2)
- LOC112694756 (uncharaterized LOC112694756)
- LCN2 (lipocalin 2)
- SPTBN1 (spectrin beta, non-erythrocytic 1)
- TSC22D1 (TSC22 domain family member 1)
- ELF3 (E74 like ETS transcription factor 3)
- PTMA (prothymosin alpha)
- RUNX1 (RUNX family transcription factor 1)
- TMSB10 (thymosin beta 10)
- ENO1 (enolase 1)
- MYH9 (myosin heavy chain 9)
- LOC102724023 (glutamine amidotransferase class 1 domain containing 3B)
- LRCH1 (leucine rich repeats and calponin homology domain containing 1)
- RNF43 (ring finger protein 43)
- EEF2 (eukaryotic translation elongation factor 2)
- CALR (calreticulin)
- JUN (Jun proto-oncogene, AP-1 transcription factor subunit)
- C6orf132 (chromosome 6 open reading frame 132)
- RPL23 (ribosomal protein L23)
- PERP (p53 apoptosis effector related to PMP22)
- PCBP2 (poly(rC) binding protein 2)
- SRRM2 (serine/arginine repetitive matrix 2)
- LDHA (lactate dehydrogenase A)
- MYO1E (myosin IE)
- AHNAK (AHNAK nucleoprotein)
- HLA-C (major histocompatibility complex, class I, C)
- MLPH (melanophilin)
- STK24 (serine/threonine kinase 24)
- EPCAM (epithelial cell adhesion molecule)
- HSP90AA1 (heat shock protein 90 alpha family class A member 1)
- IFI6 (interferon alpha inducible protein 6)
- DNAJC15 (DnaJ heat shock protein family (Hsp40) member C15)
- ACTN4 (actinin alpha 4)
- B4GALT5 (beta-1,4-galactosyltransferase 5)
- RPS27A (ribosomal protein S27a)
- ANXA2 (annexin A2)
- HNRNPA2B1 (heterogeneous nuclear ribonucleoprotein A2/B1)
- GAPDH (glyceraldehyde-3-phosphate dehydrogenase)
- SLC2A1 (solute carrier family 2 member 1)
- CHST11 (carbohydrate sulfotransferase 11)
- HLA-B (major histocompatibility complex, class I, B)
- APP (amyloid beta precursor protein)
- EIF4A1 (eukaryotic translation initiation factor 4A1)
- OGA (O-GlcNAcase)
- CANX (calnexin)
- CTNNA1 (catenin alpha 1)
- RRBP1 (ribosome binding protein 1)
- TMEM62 (transmembrane protein 62)
- KRT8 (keratin 8)
- SPAG9 (sperm associated antigen 9)
- TAF15 (TATA-box binding protein associated factor 15)
- ARGLU1 (arginine and glutamate rich 1)
- EPHB2 (EPH receptor B2)
- FAT1 (FAT atypical cadherin 1)
- ACTG1 (actin gamma 1)
- ST14 (ST14 transmembrane serine protease matriptase)
- HLA-E (major histocompatibility complex, class I, E)
- ARL6IP1 (ARL6 interacting reticulophagy regulator 1)
- NCKAP5 (NCK associated protein 5)
- SLC12A2 (solute carrier family 12 member 2)
- HSP90AB1 (heat shock protein 90 alpha family class B member 1)
- HNRNPA1 (heterogeneous nuclear ribonucleoprotein A1)
- HDLBP (high density lipoprotein binding protein)
- POTEF (POTE ankyrin domain family member F)
- ANKRD11 (ankyrin repeat domain 11)
- PDIA4 (protein disulfide isomerase family A member 4)
- BRD2 (bromodomain containing 2)
- TOP2A (DNA topoisomerase II alpha)
- CTNND1 (catenin delta 1)
- ADAM10 (ADAM metallopeptidase domain 10)
- PRRC2C (proline rich coiled-coil 2C)
- H1-0 (H1.0 linker histone)
- HDAC4 (histone deacetylase 4)
- EIF4A2 (eukaryotic translation initiation factor 4A2)
- MEIS2 (Meis homeobox 2)
- DSPP (dentin sialophosphoprotein)
- UBR4 (ubiquitin protein ligase E3 component n-recognin 4)
- TMC5 (transmembrane channel like 5)
- SNTB1 (syntrophin beta 1)
- FTL (ferritin light chain)
- GSDMB (gasdermin B)
- HLA-A (major histocompatibility complex, class I, A)
- SYNE2 (spectrin repeat containing nuclear envelope protein 2)
- MYL6 (myosin light chain 6)
- RPS29 (ribosomal protein S29)
- CREB3L2 (cAMP responsive element binding protein 3 like 2)
- MSI2 (musashi RNA binding protein 2)
- TRERF1 (transcriptional regulating factor 1)
- P4HB (prolyl 4-hydroxylase subunit beta)
- SMAD3 (SMAD family member 3)
- ARHGAP5 (Rho GTPase activating protein 5)
- DDX5 (DEAD-box helicase 5)
- RPS3 (ribosomal protein S3)
- ATP11A (ATPase phospholipid transporting 11A)
- TM4SF1 (transmembrane 4 L six family member 1)
- PPP1R15A (protein phosphatase 1 regulatory subunit 15A)
- TNFRSF21 (TNF receptor superfamily member 21)
